Organism: Homo sapiens
Source: Enrichr library LINCS L1000 Chem Pert
Set type: genes differentially expressed after treatment with a drug or compound
Resource: https://clue.io/

Up-regulated or higher (63):
ABCB6, ZZEF1, YME1L1, MEAK7, KATNA1, COL4A3, KARS1, KAT7, KCNJ12, SLC27A3, USP15, TJAP1, P2RY13, ZNF10, HACL2, NRIP3, SOS2, PAH, MARS1, CTTN, LPAR2, ITGB1BP1, IGFALS, PPIA, RBKS,
ATF1, PPFIBP2, DEFB1, UBR7, TBC1D1, HAVCR1, TGM2, IGHMBP2, IDUA, WASHC3, KDM4A, NR0B1, CXCR5, CTNNAL1, ITGA10, ADK, TAPBPL, ADRA1A, TIMP3, DTNA, GAPDH, CEP104, ZNF33B, CUL9, PRPF18,
ITGA2B, KAZN, ARHGEF12, BRD3OS, FASTKD5, TGM1, NUDT21, NPRL3, LAMB4, MOG, PGAM1, NR0B2, PHC1

Down-regulated or lower (39):
CCT8L2 DHRS12 CPS1-IT1 ASGR2 CIB2 DCP1A CCZ1 NTRK2 ARL4C CENPM GDI2 CCDC33 AIMP2 TNFRSF4 CSNK2A1 ETHE1 ARTN NT5DC2 ALPL COL19A1 PPP1R17 ILK HRH3 CHD7 ADAP2
UBE2J1 CCDC40 CD7 DEPDC5 DOK4 JMJD6 CPS1 CHI3L1 EGR4 GGA1 CLDN7 CAPRIN2 BABAM2 CSPG4

Set: CPC002 HA1E 24H-coumestrol-10.0
